Gene list: Amsacrine_MIA PaCa-2
Species: Homo sapiens
Database: Harmonizome dataset Tahoe Therapeutics Tahoe 100M Perturbation Atlas
Description: Amsacrine perturbation in MIA PaCa-2 cell line (Tahoe Therapeutics)
Set type: drug perturbation
Association: gene-drug perturbation associations by differential expression of gene following drug perturbation
Measurement: gene expression by RNA-seq

Increased expression (100):
FTH1, NFAT5, CAPRIN2, HLA-B, HSP90AA1, FTL, KMT2E, RAB7A, POTEF, FMNL2, SERPINA3, ZDHHC14, P4HB, RPS12, PLEC, ERO1A, VEGFA, ITPR3, SPAG9, NFKBIA, ABTB2, GNPDA1, SDK1, OGT, HLA-A,
SFTPA2, SOD2, ENO2, CADM2, TXNIP, CCNL1, H1-0, OSBPL8, ZSWIM6, ARIH1, MKLN1, LUC7L3, WAC, TSC22D2, WWTR1, BRD2, NDRG1, RPS6, MGAT5, B2M, HELZ, PLIN2, GYS1, SPTAN1, PFKFB4,
CFLAR, FXR1, HIVEP2, MT2A, KDM2A, HLA-C, SLK, PLEKHA4, SP100, GPRC5A, KRT18, TGM2, HILPDA, DNER, LRCH3, PFN1, WSB1, GLS2, APLP2, RPS19, CLIP2, MINDY2, RNF213, CNOT1, FOSB,
RPL19, PMEPA1, PCDH1, HLA-E, RPL37A, INTS6, KTN1, PIAS2, ECE1, YAP1, FNDC3B, PTPN12, SDC4, PRKCE, GNGT1, SOX9, DDX41, RERE, RPL11, FOSL1, BIRC3, RPL36, RPS10, RFFL, P4HA1

Decreased expression (100):
- VIM (vimentin)
- TXNRD1 (thioredoxin reductase 1)
- HSPA5 (heat shock protein family A (Hsp70) member 5)
- TM4SF1 (transmembrane 4 L six family member 1)
- AHNAK (AHNAK nucleoprotein)
- RAI1 (retinoic acid induced 1)
- SEMA3A (semaphorin 3A)
- IL1RAPL1 (interleukin 1 receptor accessory protein like 1)
- SRGAP1 (SLIT-ROBO Rho GTPase activating protein 1)
- SLC4A7 (solute carrier family 4 member 7)
- SCD (stearoyl-CoA desaturase)
- CD44 (CD44 molecule (IN blood group))
- DLG1 (discs large MAGUK scaffold protein 1)
- TMSB10 (thymosin beta 10)
- UBC (ubiquitin C)
- TP63 (tumor protein p63)
- USP34 (ubiquitin specific peptidase 34)
- ZMYND8 (zinc finger MYND-type containing 8)
- ERRFI1 (ERBB receptor feedback inhibitor 1)
- SLC38A2 (solute carrier family 38 member 2)
- CANX (calnexin)
- GBE1 (1,4-alpha-glucan branching enzyme 1)
- IGF2BP3 (insulin like growth factor 2 mRNA binding protein 3)
- APP (amyloid beta precursor protein)
- PSD3 (pleckstrin and Sec7 domain containing 3)
- NPM1 (nucleophosmin 1)
- SMURF2 (SMAD specific E3 ubiquitin protein ligase 2)
- ASAP1 (ArfGAP with SH3 domain, ankyrin repeat and PH domain 1)
- RPS27A (ribosomal protein S27a)
- PHLDB2 (pleckstrin homology like domain family B member 2)
- EHBP1 (EH domain binding protein 1)
- UAP1 (UDP-N-acetylglucosamine pyrophosphorylase 1)
- LDHA (lactate dehydrogenase A)
- ITGB1 (integrin subunit beta 1)
- ARL6IP1 (ARL6 interacting reticulophagy regulator 1)
- ACTG1 (actin gamma 1)
- RGS4 (regulator of G protein signaling 4)
- GAPDH (glyceraldehyde-3-phosphate dehydrogenase)
- GCNT2 (glucosaminyl (N-acetyl) transferase 2 (I blood group))
- ZNF217 (zinc finger protein 217)
- RTN4 (reticulon 4)
- JUN (Jun proto-oncogene, AP-1 transcription factor subunit)
- SLC25A36 (solute carrier family 25 member 36)
- ENO1 (enolase 1)
- CENPF (centromere protein F)
- PRG2 (proteoglycan 2, pro eosinophil major basic protein)
- THSD4 (thrombospondin type 1 domain containing 4)
- RIGI (RNA sensor RIG-I)
- PGK1 (phosphoglycerate kinase 1)
- ASAP2 (ArfGAP with SH3 domain, ankyrin repeat and PH domain 2)
- UACA (uveal autoantigen with coiled-coil domains and ankyrin repeats)
- FLNB (filamin B)
- BABAM2 (BRISC and BRCA1 A complex member 2)
- BMERB1 (bMERB domain containing 1)
- ARHGAP5 (Rho GTPase activating protein 5)
- DOCK11 (dedicator of cytokinesis 11)
- GPAT3 (glycerol-3-phosphate acyltransferase 3)
- WARS1 (tryptophanyl-tRNA synthetase 1)
- UPP1 (uridine phosphorylase 1)
- CFAP299 (cilia and flagella associated protein 299)
- SYNCRIP (synaptotagmin binding cytoplasmic RNA interacting protein)
- EIF4A1 (eukaryotic translation initiation factor 4A1)
- TMEM41B (transmembrane protein 41B)
- ZEB1 (zinc finger E-box binding homeobox 1)
- AHNAK2 (AHNAK nucleoprotein 2)
- ARHGAP29 (Rho GTPase activating protein 29)
- HDLBP (high density lipoprotein binding protein)
- ADARB1 (adenosine deaminase RNA specific B1)
- RPL4 (ribosomal protein L4)
- ZC3HAV1 (zinc finger CCCH-type containing, antiviral 1)
- EIF3A (eukaryotic translation initiation factor 3 subunit A)
- MKI67 (marker of proliferation Ki-67)
- RASAL2 (RAS protein activator like 2)
- EMP1 (epithelial membrane protein 1)
- STXBP5 (syntaxin binding protein 5)
- ACACA (acetyl-CoA carboxylase alpha)
- TOP2A (DNA topoisomerase II alpha)
- MIB1 (MIB E3 ubiquitin protein ligase 1)
- CTNNA1 (catenin alpha 1)
- EREG (epiregulin)
- CAPN2 (calpain 2)
- NAV2 (neuron navigator 2)
- EIF1 (eukaryotic translation initiation factor 1)
- ADGRG6 (adhesion G protein-coupled receptor G6)
- MYL12A (myosin light chain 12A)
- ASPM (assembly factor for spindle microtubules)
- PABPC1 (poly(A) binding protein cytoplasmic 1)
- NAMPT (nicotinamide phosphoribosyltransferase)
- FERMT1 (FERM domain containing kindlin 1)
- CEP170 (centrosomal protein 170)
- TFPI (tissue factor pathway inhibitor)
- SFPQ (splicing factor proline and glutamine rich)
- ERCC6L2 (ERCC excision repair 6 like 2)
- PUS7 (pseudouridine synthase 7)
- ANTXR2 (ANTXR cell adhesion molecule 2)
- SINHCAF (SIN3-HDAC complex associated factor)
- RABGEF1 (RAB guanine nucleotide exchange factor 1)
- IPO7 (importin 7)
- RAD21 (RAD21 cohesin complex component)
- SERPINB9 (serpin family B member 9)
